# Digitoxin_COLO 205

Organism: Homo sapiens
Source: Harmonizome dataset Tahoe Therapeutics Tahoe 100M Perturbation Atlas
Set type: drug perturbation
Association: gene-drug perturbation associations by differential expression of gene following drug perturbation
Measurement: gene expression by RNA-seq

Digitoxin perturbation in COLO 205 cell line (Tahoe Therapeutics)

Increased expression (100):
- LCN2 (lipocalin 2)
- DNAJC15 (DnaJ heat shock protein family (Hsp40) member C15)
- SLC12A2 (solute carrier family 12 member 2)
- ARHGAP26 (Rho GTPase activating protein 26)
- CHST11 (carbohydrate sulfotransferase 11)
- INTS6 (integrator complex subunit 6)
- GMDS (GDP-mannose 4,6-dehydratase)
- EPSTI1 (epithelial stromal interaction 1)
- LRCH1 (leucine rich repeats and calponin homology domain containing 1)
- EPHB2 (EPH receptor B2)
- MSI2 (musashi RNA binding protein 2)
- CYP3A5 (cytochrome P450 family 3 subfamily A member 5)
- RUNX1 (RUNX family transcription factor 1)
- STS (steroid sulfatase)
- SORBS1 (sorbin and SH3 domain containing 1)
- HCN1 (hyperpolarization activated cyclic nucleotide gated potassium channel 1)
- RNF43 (ring finger protein 43)
- VMP1 (vacuole membrane protein 1)
- RNF213 (ring finger protein 213)
- PRKCA (protein kinase C alpha)
- MLPH (melanophilin)
- FAT1 (FAT atypical cadherin 1)
- TTC39B (tetratricopeptide repeat domain 39B)
- CTNND1 (catenin delta 1)
- ACTN4 (actinin alpha 4)
- DDX60 (DExD/H-box helicase 60)
- EXT1 (exostosin glycosyltransferase 1)
- PLSCR2 (phospholipid scramblase 2)
- ITGA6 (integrin subunit alpha 6)
- N4BP2L2 (NEDD4 binding protein 2 like 2)
- MGAT5 (alpha-1,6-mannosylglycoprotein 6-beta-N-acetylglucosaminyltransferase)
- SMAD3 (SMAD family member 3)
- UBC (ubiquitin C)
- ZNRF3 (zinc and ring finger 3)
- TRIO (trio Rho guanine nucleotide exchange factor)
- B4GALT5 (beta-1,4-galactosyltransferase 5)
- SEPTIN9 (septin 9)
- AGAP1 (ArfGAP with GTPase domain, ankyrin repeat and PH domain 1)
- DSCAML1 (DS cell adhesion molecule like 1)
- BTBD9 (BTB domain containing 9)
- TRIM2 (tripartite motif containing 2)
- MX1 (MX dynamin like GTPase 1)
- TBL1XR1 (TBL1X/Y related 1)
- SNTB1 (syntrophin beta 1)
- IMMP2L (inner mitochondrial membrane peptidase subunit 2)
- BICRAL (BICRA like chromatin remodeling complex associated protein)
- SAMD12 (sterile alpha motif domain containing 12)
- HDAC4 (histone deacetylase 4)
- ARHGEF10L (Rho guanine nucleotide exchange factor 10 like)
- TRERF1 (transcriptional regulating factor 1)
- IFNGR1 (interferon gamma receptor 1)
- MYH9 (myosin heavy chain 9)
- TNIK (TRAF2 and NCK interacting kinase)
- PRELID2 (PRELI domain containing 2)
- PKM (pyruvate kinase M1/2)
- TOX3 (TOX high mobility group box family member 3)
- EXOC4 (exocyst complex component 4)
- RAD51B (RAD51 paralog B)
- AOPEP (aminopeptidase O (putative))
- AHNAK (AHNAK nucleoprotein)
- HNRNPA2B1 (heterogeneous nuclear ribonucleoprotein A2/B1)
- FHIT (fragile histidine triad diadenosine triphosphatase)
- KIAA1217 (KIAA1217)
- ETV6 (ETS variant transcription factor 6)
- DOCK1 (dedicator of cytokinesis 1)
- PTBP3 (polypyrimidine tract binding protein 3)
- CTNNA1 (catenin alpha 1)
- SMYD3 (SET and MYND domain containing 3)
- FARP1 (FERM, ARH/RhoGEF and pleckstrin domain protein 1)
- ANXA4 (annexin A4)
- ANXA2 (annexin A2)
- MEIS2 (Meis homeobox 2)
- ARGLU1 (arginine and glutamate rich 1)
- FNDC3B (fibronectin type III domain containing 3B)
- LPP (LIM domain containing preferred translocation partner in lipoma)
- DDX60L (DExD/H-box 60 like)
- NKD1 (NKD inhibitor of Wnt signaling pathway 1)
- ZBTB20 (zinc finger and BTB domain containing 20)
- HUWE1 (HECT, UBA and WWE domain containing E3 ubiquitin protein ligase 1)
- NAALADL2 (N-acetylated alpha-linked acidic dipeptidase like 2)
- RABGAP1L (RAB GTPase activating protein 1 like)
- ENO1 (enolase 1)
- NFAT5 (nuclear factor of activated T cells 5)
- TNRC18 (trinucleotide repeat containing 18)
- LURAP1L (leucine rich adaptor protein 1 like)
- RALGAPA2 (Ral GTPase activating protein catalytic subunit alpha 2)
- POTEF (POTE ankyrin domain family member F)
- TCF7L2 (transcription factor 7 like 2)
- PDIA4 (protein disulfide isomerase family A member 4)
- FOXP1 (forkhead box P1)
- ARB2A (ARB2 cotranscriptional regulator A)
- LMO7 (LIM domain 7)
- SPTBN1 (spectrin beta, non-erythrocytic 1)
- ROCK2 (Rho associated coiled-coil containing protein kinase 2)
- GRIN2B (glutamate ionotropic receptor NMDA type subunit 2B)
- ATP11A (ATPase phospholipid transporting 11A)
- IGF1R (insulin like growth factor 1 receptor)
- CATSPERB (catsper channel auxiliary subunit beta)
- NRIP1 (nuclear receptor interacting protein 1)
- WWOX (WW domain containing oxidoreductase)

Decreased expression (100):
- TPT1 (tumor protein, translationally-controlled 1)
- SQSTM1 (sequestosome 1)
- NDRG1 (N-myc downstream regulated 1)
- FTL (ferritin light chain)
- HSPA5 (heat shock protein family A (Hsp70) member 5)
- EIF1 (eukaryotic translation initiation factor 1)
- ZNF292 (zinc finger protein 292)
- B2M (beta-2-microglobulin)
- MBNL2 (muscleblind like splicing regulator 2)
- RAB7A (RAB7A, member RAS oncogene family)
- FNIP1 (folliculin interacting protein 1)
- LOC102724023 (glutamine amidotransferase class 1 domain containing 3B)
- H1-0 (H1.0 linker histone)
- MUC20 (mucin 20, cell surface associated)
- RPS6 (ribosomal protein S6)
- GCC2 (GRIP and coiled-coil domain containing 2)
- HLA-B (major histocompatibility complex, class I, B)
- ASH1L (ASH1 like histone lysine methyltransferase)
- SLC38A2 (solute carrier family 38 member 2)
- RPL35A (ribosomal protein L35a)
- CPEB4 (cytoplasmic polyadenylation element binding protein 4)
- MACC1 (MET transcriptional regulator MACC1)
- GFPT1 (glutamine--fructose-6-phosphate transaminase 1)
- SPATA13 (spermatogenesis associated 13)
- NT5C3A (5'-nucleotidase, cytosolic IIIA)
- KLF6 (KLF transcription factor 6)
- KDM3A (lysine demethylase 3A)
- RPS19 (ribosomal protein S19)
- PARP14 (poly(ADP-ribose) polymerase family member 14)
- ZKSCAN1 (zinc finger with KRAB and SCAN domains 1)
- PLA2G2A (phospholipase A2 group IIA)
- IRS2 (insulin receptor substrate 2)
- KLHL24 (kelch like family member 24)
- ARID4B (AT-rich interaction domain 4B)
- EPS8 (EGFR pathway substrate 8, signaling adaptor)
- RLF (RLF zinc finger)
- ERO1A (endoplasmic reticulum oxidoreductase 1 alpha)
- SLC20A1 (solute carrier family 20 member 1)
- NIPBL (NIPBL cohesin loading factor)
- ARF1 (ARF GTPase 1)
- RPL34 (ribosomal protein L34)
- DSCAM (DS cell adhesion molecule)
- GULP1 (GULP PTB domain containing engulfment adaptor 1)
- RBM39 (RNA binding motif protein 39)
- RSRC2 (arginine and serine rich coiled-coil 2)
- APOL6 (apolipoprotein L6)
- DST (dystonin)
- GOLGB1 (golgin B1)
- WDR45B (WD repeat domain 45B)
- RPL37A (ribosomal protein L37a)
- S100A10 (S100 calcium binding protein A10)
- FTH1 (ferritin heavy chain 1)
- MX2 (MX dynamin like GTPase 2)
- RNF149 (ring finger protein 149)
- SAMD4A (sterile alpha motif domain containing 4A)
- RPLP1 (ribosomal protein lateral stalk subunit P1)
- LCORL (ligand dependent nuclear receptor corepressor like)
- CCNL1 (cyclin L1)
- RB1CC1 (RB1 inducible coiled-coil 1)
- STAT3 (signal transducer and activator of transcription 3)
- ADM (adrenomedullin)
- LMAN1 (lectin, mannose binding 1)
- ARL6IP1 (ARL6 interacting reticulophagy regulator 1)
- RAB1A (RAB1A, member RAS oncogene family)
- XAF1 (XIAP associated factor 1)
- RPL11 (ribosomal protein L11)
- PLIN2 (perilipin 2)
- GCLC (glutamate-cysteine ligase catalytic subunit)
- PATJ (PATJ crumbs cell polarity complex component)
- SON (SON DNA and RNA binding protein)
- WWC1 (WW and C2 domain containing 1)
- SCAF11 (SR-related CTD associated factor 11)
- SREBF2 (sterol regulatory element binding transcription factor 2)
- SDCBP2 (syndecan binding protein 2)
- KLF5 (KLF transcription factor 5)
- AGR2 (anterior gradient 2, protein disulphide isomerase family member)
- ERRFI1 (ERBB receptor feedback inhibitor 1)
- RIOK3 (RIO kinase 3)
- ANKHD1 (ankyrin repeat and KH domain containing 1)
- DENND4C (DENN domain containing 4C)
- MTUS1 (microtubule associated scaffold protein 1)
- RPL26 (ribosomal protein L26)
- DSTN (destrin, actin depolymerizing factor)
- MAP3K2 (mitogen-activated protein kinase kinase kinase 2)
- CSTB (cystatin B)
- GOLGA4 (golgin A4)
- RPL9 (ribosomal protein L9)
- UBE2B (ubiquitin conjugating enzyme E2 B)
- EPCAM (epithelial cell adhesion molecule)
- MXI1 (MAX interactor 1, dimerization protein)
- RTN3 (reticulon 3)
- DDIT3 (DNA damage inducible transcript 3)
- SPINK1 (serine peptidase inhibitor Kazal type 1)
- MCTP1 (multiple C2 and transmembrane domain containing 1)
- TUBB4B (tubulin beta 4B class IVb)
- TMSB4X (thymosin beta 4 X-linked)
- AKR1C2 (aldo-keto reductase family 1 member C2)
- GOLGA2 (golgin A2)
- RNMT (RNA guanine-7 methyltransferase)
- INSIG1 (insulin induced gene 1)
